BRD-K53634892
Homo sapiens, Harmonizome dataset LINCS L1000 CMAP Chemical Perturbation Consensus Signatures

Set type: small molecule perturbation
Association: gene-small molecule associations by differential expression of gene following small molecule perturbation
Measurement: gene expression by L1000 assay

Increased expression (202):
WWTR1, GJC1, BOK, GRPEL1, EDN1, RCC1, SEPTIN10, CLDN11, TNFRSF12A, PGM5, TRMT61A, UGP2, F2RL1, COX5A, AEN, EML1, AIRE, DDA1, GRK1, GPR4, HMOX2, PLIN3, PILRA, PRDX2, PCDH8,
BRME1, RALB, LSP1, SLC19A1, CAVIN1, OVOL1, CA6, TCF7L2, ACR, KRT33A, SATB2, XRCC5, NHLH1, KCNA2, TMEM158, LIMK2, IDUA, MEIS2, ZNF696, PLA2G2E, TNS4, JPT1, JPT2, BYSL, RABEPK,
SCRIB, LETM1, NCK2, TIGAR, ZWILCH, THOP1, SLC49A3, GNRH2, INAVA, CARD14, SLC6A3, TOM1L2, KIFC3, WNT1, CDH10, CCT2, CLCN2, ANGPT4, DKK4, DECR2, LRRC3, TGFBI, RXFP3, OBSCN, RFC2,
PCDHB3, CCR3, NHERF4, PAWR, ADGRE1, WDR4, IL1B, PTCRA, HYAL2, KCNMB4, COQ6, GPR50, ALDH1B1, FOXL1, CGB3, SSTR1, EXO1, TMEM177, POP1, GJC2, BOP1, PRKCG, ARHGEF10, RNF126, ADAMTS13,
EGR1, RAB30, DNAAF5, ME2, MELTF, ETS1, EFNB1, CRHR2, STOML1, LINC01260, AVPR1B, LSR, RNASEH1, DNAAF8, IL18BP, SOX18, CDK2AP1, NEUROD6, CDC42EP1, HIF3A, ASIC2, MDH2, SDF4, NOP56, SIGMAR1,
UCHL5, ETV4, RAB11FIP5, PUS7, ERG, ANXA5, UBTD1, GUCA2B, NUBP2, GAL3ST4, MOS, PHLDA3, ZNF207, ADAM11, DKK3, CRYGC, ZNF771, PDE6A, MAPK4, CPA4, HTR1A, RNF126P1, TXNL4A, PAM16, SLC7A4,
GLRX3, FGFBP1, MRTO4, NRL, C1QTNF3, SEPTIN8, TPSG1, CARD10, GREB1L, SLC17A4, CEND1, WNT7A, POLR2D, NELL1, LAS1L, SLC24A2, LYZL6, ABCD1, PACSIN3, CD1B, SNRPB, RLBP1, ZNF8, IDH3A, SLC25A37,
FUT3, DDN, ITGA6, PON2, GP9, IFFO1, HNRNPAB, AJAP1, UGT2A3, SRSF7, CNP, SNHG20, FGF6, C1QBP, FABP5, PLXNB3, FFAR2, NOS1, BTNL3, NAALADL1, PPP5C, SYDE1, PRDM11, SH3BP2, CPLANE2,
CYP4F2, SAMD4B

Decreased expression (196):
PCK2 NUCB2 NUPR1 DDIT4 NTRK2 SYF2 TMEM97 RAB13 SRPRB MBD4 PHGDH LRRC31 CCNI BCKDHA PHF8 VAMP4 BLTP1 PHF21A NFIL3 LGALS8 TRAK2 C2 SAMSN1 TSC22D3 UNC13B
PEF1 ZNF318 PYHIN1 SNX13 SELL HADHB TPP1 NAV2 C5 PROS1 SQSTM1 ERCC5 AARS1 TPST2 GTF2E2 CRTAC1 XBP1 GGNBP2 GPR17 SCUBE3 KLHL24 ENPP4 UST SARS1 ACAP2
MCCC1 ZNF451 NEK1 USP47 XYLT1 RBM4B TFIP11 IST1 MAP3K5 MARCHF1 SETX PRRC1 PAX8 RNMT CLEC2B PDS5A ARMCX6 KLHL26 ALDH6A1 METTL18 MON1B SLC16A7 SLC30A5 CDK2AP2 COG4
AP1G1 APPBP2 SEL1L3 PRKAB1 LRRC8B YARS1 SLC29A2 C1orf50 PTPN22 WDR19 C3AR1 UCP2 PPFIA1 BSDC1 ICAM3 GPR18 CLCN3 COL4A4 DPF2 SLC2A6 TP53BP2 HMGCR BDH1 IKBKB NSD3
SACM1L NISCH METTL25B HDAC6 MPL MID1IP1 SPTLC2 SYT17 LETMD1 VPS39 BNIP3L GBP2 ACBD3 PPFIBP2 IGFBP1 FCHSD2 ARHGEF5 AHR CXCL13 CYP1B1 SSX1 CYTIP MED23 EVI2A MLPH
CTNS YPEL5 UXT NUDCD3 PIK3IP1 AIP FAM204A WDR44 ADARB1 SEC16A RESF1 SHANK2 PTGFR RAB6A DCTN3 BCL2 GDAP2 WDR59 KIT NCOA3 RSBN1 PGM3 GSDMB FBXO7 INPP5B
DCTN5 MAN1C1 AHCYL1 CCR2 MRAP RTN3 ANKRD49 DERL2 GSE1 WDR45 RPL34 ERMAP ARMCX2 S100A6 ARHGEF2 CPSF4 PTPN6 TXLNA YIF1A PTPRC EIF4A2 DCAF13 DDHD2 IL1RAP ZNF23
ASNS ZNF274 GOLGA8H OGT EPPIN ATP6AP2 VIPAS39 WAC NAA11 EXOC7 GALNT10 CMKLR2 SEC24C SEL1L PTTG1 LRCH3 ORAI3 FOXN2 PTK2B TTI2 NPC1
